GSE135350 3 V 1 DEXAMETHASONE HUMAN
Homo sapiens, Enrichr library RummaGEO DrugPerturbations 2025

Study: GSE135350
Set type: genes differentially expressed after treatment with a drug or compound
Resource: https://rummageo.com/

Up-regulated or higher (1223):
AASDH, ABCC10, ABCC9, ABHD17B, ACAA1, ACAD10, ACAD11, ACADSB, ACD, ACTG1, ACVR1, ACVR1B, ADA, ADAMTS17, ADAT2, ADCY1, ADCY4, ADD3, ADGRG1, ADHFE1, ADPGK, AEBP1, AFDN, AFF1, AFF2,
AFF4, AGPS, AHDC1, AHR, AK1, AKAP13, AKAP17A, AKAP9, AKNA, AKR1B1, ALDH6A1, ALS2, AMER2, AMER3, AMOT, AMPD2, AMY2B, ANKLE2, ANKRD10, ANKRD12, ANKRD13D, ANKRD16, ANKRD26, ANKRD28, ANKRD33B,
ANKRD34A, ANKRD36C, ANKZF1, ANO1, AP1M1, APOBEC2, APOBEC3G, ARAP2, ARB2A, ARGLU1, ARHGAP29, ARHGAP30, ARHGAP9, ARHGDIB, ARHGEF17, ARHGEF18, ARHGEF39, ARHGEF7, ARID4A, ARID4B, ARL8A, ARMC12, ARMC5, ARMCX5, ARPP21,
ARRDC3, ARSD, ARSG, ASAP2, ATAD3C, ATAT1, ATCAY, ATM, ATOSA, ATP11B, ATP1A4, ATP2B4, ATP5F1A, ATP6V0E2, ATP8A1, ATP8A2, ATRX, AXL, BAHCC1, BAZ2A, BAZ2B, BBIP1, BBS2, BBS9, BDKRB1,
BEST3, BIVM, BKGD, BLTP1, BMP2K, BMP8B, BMPR1B, BNC2, BOD1L1, BPTF, BRD10, BROX, BRWD1, BSDC1, BTBD3, BTG1, BTG2, BTN2A2, BTN3A1, BTN3A2, BTNL9, C12orf76, C19orf18, C2orf15, C3orf18,
C3orf52, C3orf85, C9orf152, C9orf153, CA6, CACNA1D, CACNG8, CADM1, CADM2, CALCOCO1, CALD1, CAMK2B, CAMK2D, CAPN3, CARD8, CASP10, CASP8, CASTOR1, CBX8, CCAR1, CCDC102B, CCDC107, CCDC146, CCDC157, CCDC186,
CCDC191, CCDC196, CCDC30, CCDC32, CCDC39, CCDC6, CCDC7, CCDC82, CCDC88A, CCDC88C, CCL15, CCN2, CCNB1IP1, CCNL2, CD200, CD247, CD36, CD47, CD52, CD53, CD58, CD72, CD74, CD8A, CD9,
CDC26, CDC42BPB, CDK10, CDK19, CDK6, CEACAM21, CEACAM8, CELF6, CENATAC, CENPS-CORT, CEP104, CEP290, CEP85L, CERK, CFAP263, CFAP97D1, CFHR2, CHCHD5, CHD3, CHD6, CHD9, CHI3L1, CHMP1A, CHRNB4, CIAO3,
CIITA, CKLF-CMTM1, CLCN6, CLEC14A, CLEC18A, CLEC19A, CLHC1, CLIC2, CLIP1, CLK4, CMTM4, CNDP1, CNEP1R1, CNN2, CNNM2, COBL, COL27A1, COL6A3, COLEC11, COLQ, COMMD6, COPS7A, CORO1C, CORO2B, COX19,
CPAMD8, CPNE2, CPXM2, CREBRF, CREBZF, CREG1, CRIPTO, CRMP1, CRPPA, CRTAM, CRTC1, CSKMT, CSNK1G1, CST3, CTC1, CTNNB1, CTNND1, CTTNBP2NL, CUL7, CXCR4, CYBC1, CYP27B1, CYSTM1, CYTH1, CYTH3,
DAGLB, DAPL1, DCAF5, DCAF8, DCAKD, DCT, DDAH1, DDIT4, DDX17, DECR1, DEDD, DEFB105A, DENND3, DENND4C, DEPP1, DGKD, DGKZ, DIP2B, DIP2C, DISC1, DISP3, DKK1, DMD, DNAI7, DNTT,
DOCK10, DOCK11, DOCK9, DPEP1, DPH1, DPH7, DPPA4, DRAM2, DSCAM, DSTYK, DTD1, DTWD1, DTX3L, DUSP12, DUSP22, DUSP6, DYM, DYNC2I1, DZIP1, ECM1, EEF1A1, EEF1B2, EFCAB10, EFEMP1, EFHC1,
EFHC2, EFNB2, EHD3, EHHADH, EIF3E, EIF4A2, EIPR1, ELL2, ELOA2, ELOF1, EMP2, EP300, EPG5, EPS15L1, ERBIN, ERCC5, ERCC6, ERG, ERGIC1, ERI3, ERICH1, ERLEC1, ERMARD, ERO1B, ESYT2,
ETS2, EXOC4, EZH1, F11R, F2RL2, F2RL3, FAM117A, FAM149A, FAM168A, FAM186A, FAM219B, FAM227A, FAM227B, FAM228B, FAM43A, FAM53B, FAM86B2, FARP1, FBRSL1, FBXO3, FBXO48, FBXW7, FCMR, FERMT3, FGD2,
FGD4, FGF23, FGF5, FGFR1, FGFR1OP2, FHL2, FKBP5, FLACC1, FLII, FLRT2, FLT1, FMNL2, FMO5, FNBP4, FNDC3A, FNDC3B, FNIP1, FOXH1, FOXL2, FOXL2NB, FOXN3, FSIP2, GAB2, GABRA4, GAL3ST4,
GALNT6, GASK1A, GBE1, GCC2, GCSAM, GDF7, GDPD3, GDPGP1, GGACT, GIGYF2, GIT2, GJA9, GLB1L, GLRX, GLUL, GLYAT, GMFG, GNAS, GNG7, GNPTAB, GNPTG, GOLGA2, GOLGA3, GOLGA4, GOLGA6A,
GOLGA8B, GOLGA8K, GOLGB1, GPALPP1, GPATCH2L, GPC2, GPCPD1, GPR137, GPR174, GPR75-ASB3, GPR85, GPRC5A, GPRIN3, GRAMD4, GREP1, GRHL2, GRIPAP1, GSDME, GSN, GTF2H2C, GTF2IRD2B, GZMA, H2AC6, H2BC26, H2BC4,
H2BC5, H3-7, H4C15, HAL, HAUS3, HDAC7, HECTD4, HECW1, HELQ, HEXIM1, HGSNAT, HIVEP3, HLA-DMA, HLA-DMB, HLA-DOA, HLA-DPA1, HLA-DQA1, HLA-DQB2, HLA-DRA, HLA-DRB1, HLA-DRB3, HLA-E, HLA-F, HMBOX1, HNF1B,
HPS4, HSD17B11, HSF2BP, HSPA1B, IAH1, IDI1, IFNA21, IFNLR1, IFT54, IFT57, IFT70A, IFT80, IGBP1, IGF2BP2, IGF2R, IGFBP7, IGFBPL1, IL18BP, IL23R, IL24, IL6ST, IMPG2, INPPL1, INSIG2, INSR,
INTS3, IP6K2, IQGAP2, IQSEC2, IRAG2, IRAK4, IRF2BPL, IRF7, IRS1, IRS2, IRX2, ISG20, ITGA5, ITGA6, ITGA8, ITGAE, ITSN2, IZUMO1, JAK1, JARID2, JMJD1C, JMY, KANK1, KAT6B, KATNIP,
KBTBD12, KCNA3, KCNAB2, KCNG4, KCNH8, KCNJ2, KCNJ3, KCNJ6, KDM5A, KDM5B, KDM5D, KDM7A, KHDRBS3, KIAA0825, KIAA1671, KIN, KLF2, KLF7, KLF9, KLHDC1, KLHL24, KLHL28, KLHL6, KLRD1, KMT2E,
KRABD5, LAIR1, LAPTM5, LARGE1, LCN6, LDAF1, LDB2, LDLRAD4, LENG9, LETM2, LGI4, LILRB4, LIMA1, LOC102724428, LONRF1, LOXL4, LPAR2, LPAR4, LPAR6, LPIN1, LPIN3, LPP, LRCH3, LRIG2, LRP6,
LRRC3B, LRRC4C, LRRC69, LRRFIP1, LRRK1, LRRN4CL, LSR, LTA4H, LUC7L3, LYSMD4, LZTS3, MACC1, MACF1, MADD, MAFF, MAGEF1, MAGI2, MAGI3, MAML3, MAN1A2, MAN2C1, MANBA, MAP3K5, MAP4K5, MAPK8IP3,
MARCHF6, MATCAP2, MBTPS1, MCC, MCTP2, MDK, MDM4, MEAK7, MECOM, MED13L, MEF2A, METAP1, MFN1, MFSD8, MICAL1, MIDN, MINAR2, MLANA, MLLT3, MLXIP, MMP23B, MOAP1, MORC3, MPHOSPH8, MPV17L,
MRAP2, MRPL13, MRPL41, MS4A2, MS4A4E, MSL3, MSN, MT1X, MTCL1, MTM1, MTUS1, MUC20, MVB12A, MXD4, MYB, MYLK, MYLK4, MYO10, MYO15B, MYO18A, MYO5C, MYO9A, MYOG, MYPN, MYRIP,
MZB1, MZF1, N4BP2L1, N4BP2L2, NAALADL2, NABP1, NBEA, NBPF19, NBPF3, NCALD, NCF4, NCKAP1L, NCKAP5, NCMAP, NCOA3, NCOR1, NDRG1, NDRG4, NDUFC2-KCTD14, NEDD4L, NEDD9, NEIL1, NEK5, NEMF, NEUROD1,
NEUROD2, NFAT5, NFATC1, NFATC4, NFKBIA, NGLY1, NHERF2, NHLRC1, NIBAN1, NIBAN3, NIM1K, NIPAL3, NIPBL, NISCH, NKAIN4, NKAP, NKTR, NMNAT3, NOTCH2NLC, NPEPL1, NPHP3, NPIPB13, NPIPB2, NPIPB3, NPIPB5,
NPIPB6, NPIPB8, NPM2, NPY, NR1D1, NR3C1, NRG3, NRIP1, NRIP3, NSRP1, NT5C1A, NT5DC2, NTNG2, NTRK3, NUDT4, NUMA1, ODR4, OFD1, OGA, OGT, OLFML1, OPALIN, OR14J1, OR1A1, OR2L5,
OR2M3, OR4D9, OR5AS1, OR7C1, ORAI3, OSBPL2, OSBPL5, P2RX5, P2RY8, P3H1, P4HA1, P4HA2, PAAF1, PABPN1, PADI4, PAG1, PALM2AKAP2, PALS2, PAQR5, PAQR7, PARD3, PARP1, PARP14, PARP15, PARVG,
PATL2, PBX1, PBXIP1, PCCA, PCDH9, PCDHGA5, PCDHGB7, PCF11, PCM1, PCMTD1, PCMTD2, PDE1B, PDE1C, PDGFA, PDGFRB, PDGFRL, PFN2, PGBD4, PGBDF, PGGHG, PGLYRP3, PHACTR1, PHACTR3, PHF20L1, PHF21A,
PHLDB1, PIEZO1, PIGBOS1, PIGU, PIK3IP1, PITX1, PKN2, PKNOX2, PLAGL1, PLCB4, PLCG1, PLGLB1, PLPP4, PLS3, PLXDC1, PMEPA1, PMS2, PNISR, PNN, PODNL1, PODXL, POGZ, POLD4, POLG2, POLR1D,
POLR3H, POTEA, POU5F1, PPFIA4, PPFIBP1, PPM1B, PPM1K, PPP1R12A, PPP1R13L, PPP1R14D, PPP1R27, PPP1R9A, PPP1R9B, PPP2R5C, PPT2, PRDM1, PREX1, PRG2, PRKD2, PRKG1, PRKN, PRKX, PRMT2, PRPF38B, PRR23E,
PRRG3, PRSS37, PRUNE2, PRX, PSEN2, PSMB8, PTH1R, PTK2B, PTPN1, PTPN12, PTPRE, PTPRM, PURB, PWWP2B, PXDN, PYCR2, PYROXD2, QRSL1, QTGAL, RAB13, RAB17, RAB20, RAB6A, RAC2, RACK1,
RADIL, RADX, RANBP10, RANBP3L, RAP1GAP2, RAPGEF2, RAPGEF3, RAPGEF5, RASA3, RASD1, RASSF4, RAX2, RB1CC1, RBCK1, RBM20, RBM25, RBM39, RBM5, RBMS3, RCAN1, RCSD1, RECK, REPIN1, REST, RFC4,
RFTN2, RGL2, RGPD1, RGS19, RHBDF2, RHBDL1, RHOBTB3, RHOC, RHPN1, RNASEK, RNASEL, RNASET2, RNF170, RNF19A, RNF213, RNF215, RNF227, RNF44, RNPC3, ROCK1, RPAP2, RPL12, RPL13A, RPL17-C18orf32, RPL19,
RPL21, RPL22, RPL23, RPL26, RPL27, RPL27A, RPL3, RPL30, RPL31, RPL34, RPL36A, RPL37, RPL37A, RPL39, RPL5, RPL7A, RPLP1, RPS12, RPS13, RPS15, RPS15A, RPS17, RPS18, RPS19, RPS20,
RPS24, RPS25, RPS27, RPS27A, RPS29, RPS3, RPS3A, RPS4X, RPS6, RPS6KA6, RPS7, RPS8, RPS9, RPSA2, RREB1, RSF1, RSL24D1, RSRP1, S100A4, SACK1F, SAFB2, SAT2, SBF1, SCARF1, SCFD1,
SCG2, SCML4, SCO2, SDC3, SDCBP, SDCCAG8, SEC31B, SEC62, SECISBP2L, SELENOW, SENP7, SEPSECS, SEPTIN1, SERINC2, SERINC3, SERTAD1, SESN3, SETDB1, SFMBT1, SGK3, SGSM3, SH3PXD2A, SH3YL1, SHANK1, SHISAL2A,
SHROOM3, SIRAL2, SIRT2, SIRT5, SIX3, SKIC3, SKIDA1, SLAMF6, SLC16A6, SLC17A9, SLC1A3, SLC25A36, SLC27A1, SLC35B2, SLC38A1, SLC39A11, SLC44A1, SLC44A3, SLC45A3, SLC4A1, SLC5A2, SLC6A1, SLC6A20, SLC7A11, SLC9A4,
SLFN5, SLITRK5, SLTM, SLX4IP, SMAP2, SMARCA2, SMG1, SMIM26, SMIM3, SMPD4, SMURF1, SNAP25, SNX25, SNX30, SOCS2, SORL1, SORT1, SP100, SPATA20, SPATS1, SPDYE5, SPG7, SPINK9, SPMIP5, SPPL2B,
SPRY1, SPTAN1, SPTBN1, SPTLC3, SREK1, SRGAP2, SRSF11, SRSF5, SSBP2, SSH1, SSH2, STAB1, STAG3, STARD9, STAT2, STAT5B, STAT6, STN1, STRC, STRIP2, SULT1A3, SUPT20HL2, SURF1, SUSD3, SYCP2L,
SYF2, SYNE3, SYTL2, SZT2, TAB2, TACC2, TAF1C, TAF1L, TAMALIN, TANC1, TAPT1, TARBP1, TARS3, TAS2R4, TASP1, TBC1D10A, TBC1D10C, TBC1D22A, TBC1D3I, TBC1D7, TBCE, TBL1Y, TCERG1L, TCL1A, TCP11L1,
TCP11L2, TDRD9, TEC, TERB2, TESK1, TFIP11, TFPI, TFR2, TGFBR2, THBS4, THOC2, TIA1, TK2, TLL2, TMCC3, TMEM100, TMEM131L, TMEM170A, TMEM217, TMEM278, TMEM44, TMEM45A, TMEM63A, TMEM8B, TMF1,
TMSB4X, TMX3, TNFRSF13C, TNFSF13B, TNK2, TNRC6B, TNS4, TOX, TP53INP1, TPM2, TPM4, TPST1, TPT1, TRABD2A, TRAK2, TRANK1, TRIB1, TRIM2, TRIM38, TRIM49D2, TRIM5, TRIM52, TRIM54, TRIM72, TRIML2,
TRIP11, TRMT9B, TRPC3, TRPC4, TRPM2, TRRAP, TSC1, TSC22D1, TSC22D3, TSC22D4, TSNAX, TSPAN14, TTC14, TTC24, TTLL3, TTPAL, TTR, TUNAR, TUT4, TXLNB, TXNIP, UBASH3B, UBE2H, UBE2Q2, UBXN4,
UFL1, ULK3, UPB1, UPF2, UPF3A, UQCC5, USF1, USP24, USP53, USP8, USP9Y, UTRN, VAMP2, VAV3, VGLL3, VMAC, VPS13C, VPS54, VPS9D1, VSIG10, WASF2, WASHC2C, WASHC4, WDR31, WDR37,
WDR48, WDR6, WDR81, WDTC1, WSB1, WWC3, XPO1, XYLT1, YIPF3, YPEL1, YPEL2, YPEL5, ZBED2, ZBED5, ZBTB16, ZBTB20, ZBTB22, ZBTB4, ZBTB43, ZC3H11A, ZC3H12D, ZC3H6, ZDHHC12, ZDHHC15, ZDHHC8,
ZEB2, ZER1, ZFC3H1, ZFP14, ZFP36L2, ZFYVE19, ZFYVE21, ZIC2, ZMAT1, ZMYM2, ZMYND8, ZNF121, ZNF212, ZNF224, ZNF226, ZNF233, ZNF285, ZNF300, ZNF311, ZNF318, ZNF35, ZNF350, ZNF397, ZNF432, ZNF433,
ZNF439, ZNF44, ZNF441, ZNF506, ZNF566, ZNF608, ZNF610, ZNF625, ZNF665, ZNF688, ZNF704, ZNF75A, ZNF763, ZNF780B, ZNF814, ZNF844, ZNF875, ZNG1C, ZPR1, ZRANB2, ZSCAN29, ZSCAN30, ZSWIM8

Down-regulated or lower (1641):
AAGAB, AARS1, ABCC4, ABCE1, ABCF1, ABCF2, ABHD12B, ABL1, ACAA2, ACACA, ACO2, ACOT7, ACRV1, ACSF2, ACSL3, ACTL6A, ACTR1A, ADAR, ADGRL1, ADH5, AGBL2, AGFG2, AHCTF1, AHCYL1, AK1,
AK2, AK3, AK4, AKIP1, AKIRIN1, AKR7A2, ALCAM, ALDH1A1, ALDH9A1, ALG3, ALG5, ALG9, AMFR, AMOTL1, ANAPC11, ANKS6, ANLN, ANP32B, ANP32E, ANXA2, ANXA6, AP1B1, AP2B1, AP3M2, APEX2,
APRT, AREG, ARF3, ARHGAP1, ARHGAP11A, ARHGAP17, ARHGAP35, ARHGDIA, ARK2C, ARL13B, ARL4C, ARL6IP1, ARL8B, ARMC1, ARPC5L, ARRB1, ASCC3, ASF1B, ASPHD1, ASPM, ASPN, ATAD2, ATAD3B, ATAD5, ATF5,
ATG10, ATMIN, ATOX1, ATP2A1, ATP2A2, ATP2B1, ATP2B4, ATP5F1E, ATP5MC1, ATP5MC3, ATP5MF, ATP5MG, ATP5PB, ATP6V0B, ATP6V1C2, AUNIP, AURKA, AURKAIP1, AURKB, AZIN1, B3GNT2, B3GNT4, B3GNT9, B4GALT2, BAG2,
BAG5, BAMBI, BARD1, BATF3, BAZ1B, BCAP29, BCAS2, BCAT1, BCL11A, BCL2, BCL2L13, BICDL2, BIRC5, BLM, BLMH, BLTP3B, BMP6, BMS1, BNIP2, BOLA2-SMG1P6, BOLA2B, BOLA3, BOP1, BRCA1, BRCA2,
BRD4, BRD7, BRIP1, BRK1, BRMS1L, BSG, BUB1, BUB1B, BUB3, BZW1, C12orf75, C15orf61, C18orf54, C1D, C1orf35, C1orf74, C21orf58, C4orf46, C6orf136, C8orf33, C9orf40, C9orf78, CACNA2D4, CACYBP, CALM1,
CALM2, CALM3, CALR, CALU, CAMK1, CAMTA1, CANX, CAPN12, CASP2, CASP8AP2, CAVIN4, CBX1, CBX2, CBX3, CBX4, CBX5, CC2D2A, CCDC15, CCDC150, CCDC167, CCDC18, CCDC34, CCDC59, CCDC74A, CCDC77,
CCDC92, CCM2, CCNA2, CCNB1, CCNB2, CCND3, CCNF, CCNI, CCNJ, CCNK, CCSAP, CCT3, CCT4, CCT5, CCT6A, CCT7, CCT8, CD300LG, CD63, CDC25A, CDC25B, CDC27, CDC42, CDC45, CDC6,
CDC7, CDCA2, CDCA4, CDCA5, CDCA7L, CDCA8, CDH2, CDHR2, CDIP1, CDK1, CDK16, CDK2, CDK2AP1, CDK4, CDK5RAP2, CDKN2AIP, CDKN2C, CDKN3, CDT1, CEBPG, CENPA, CENPE, CENPF, CENPH, CENPI,
CENPK, CENPL, CENPM, CENPQ, CENPS-CORT, CENPU, CENPV, CENPW, CENPX, CEP131, CEP135, CEP152, CEP41, CEP55, CEP70, CEP78, CEP97, CETN3, CFAP418, CGRRF1, CHAF1A, CHCHD10, CHEK1, CHID1, CHML,
CHMP4B, CHORDC1, CHPF, CHRAC1, CHRNA5, CHRNA9, CHTF18, CHURC1-FNTB, CIAO2B, CIAPIN1, CIMIP2A, CIP2A, CISD1, CISD2, CKAP2, CKAP2L, CKAP4, CKAP5, CKS1B, CKS2, CLEC2D, CLPP, CLPTM1L, CLSPN, CLTC,
CLUH, CMC2, CMSS1, CMTM7, CMTM8, CNDP2, CNIH4, CNKSR2, CNKSR3, CNOT7, CNOT9, CNTRL, COA1, COA7, COCH, COL1A1, COMMD1, COMMD5, COMMD9, COMTD1, COPS3, COPS6, COPS8, COQ10B, COQ2,
COQ6, CORT, COX16, COX4I1, COX5A, COX5B, COX7B, COX7C, COX8A, COXFA4, CP, CPAP, CRTAP, CSE1L, CSNK1A1, CSNK2B, CSTF2, CSTF2T, CTCF, CTNNAL1, CTPS1, CTSC, CWC15, CXorf65, CXXC5,
CYB5B, CYB5D1, CYCS, CYP2R1, CYP4F11, CYP8B1, CYRIB, DARS1, DBF4, DBN1, DCBLD2, DCLRE1B, DCP1B, DCPS, DCTPP1, DCXR, DDTL, DDX1, DDX18, DDX24, DDX5, DDX56, DEK, DEPDC1, DERA,
DESI2, DEXI, DGCR6L, DHCR7, DHDDS, DHFR, DHX9, DIAPH1, DIAPH3, DKC1, DLAT, DLGAP5, DMAC1, DNA2, DNAAF3, DNAJA1, DNAJC5, DNAJC5B, DNAJC8, DNAJC9, DNMT1, DONSON, DPAGT1, DPEP2, DPM3,
DRAXIN, DSCC1, DSN1, DTL, DTYMK, DUT, DYNC1LI1, DYNLL2, DYNLRB1, DZIP3, E2F1, E2F7, E2F8, EBNA1BP2, ECI1, ECM2, ECT2, EDARADD, EDC3, EDEM1, EED, EEF1E1, EFTUD2, EIF1, EIF1AX,
EIF2AK1, EIF2AK2, EIF2B3, EIF2S1, EIF2S2, EIF3CL, EIF3K, EIF4A1, EIF4A3, EIF4E, EIF4EBP2, EIF4G1, EIF5, EIF5AL1, EIF5B, EIF6, ELAVL1, ELAVL2, ELOB, ELOVL6, ELP6, EMC3, EMC8, EMC9, EME1,
EMG1, EML4, ENC1, ENO1, ENOPH1, ENOSF1, ENY2, EPB41L2, EPOP, EPRS1, ERAL1, ERCC6L, ERCC8, ERFE, ERGIC2, ERI1, ERO1A, ERVK3-1, ESCO2, ESRP2, ETF1, ETFA, EXO1, EXOSC3, EXOSC9,
EXTL3, EYA4, EZH2, FABP2, FABP5, FADS2, FAF1, FAIM, FAM107B, FAM111A, FAM111B, FAM162A, FAM86B1, FANCA, FANCB, FANCC, FANCD2, FANCG, FANCI, FANCM, FARP2, FARSB, FASN, FBL, FBN1,
FBXL17, FBXO11, FBXO43, FBXO45, FBXO5, FDFT1, FEN1, FIBP, FIG4, FIRRM, FKBP3, FKBP4, FNBP1, FOXK2, FOXRED1, FOXRED2, FRMD5, FSCN3, FSD1, FTH1, FTSJ1, FUCA2, FUNDC2, FUOM, FUS,
FXN, G2E3, G3BP1, G3BP2, GADD45GIP1, GALNT1, GAPDH, GARS1, GATA3, GATAD2A, GATC, GCSH, GEMIN4, GEN1, GFM1, GGCT, GGH, GHITM, GINS1, GINS2, GINS3, GINS4, GIT1, GJA1, GLI3,
GLO1, GLOD4, GLRX5, GMNN, GMPS, GNAI2, GNAL, GNAZ, GNL2, GNPDA1, GOLGA8Q, GOLT1A, GORASP2, GOT2, GPANK1, GPD2, GPN3, GPR12, GPR180, GPRIN1, GPT2, GRB2, GRK6, GRM4, GRWD1,
GSPT1, GSTCD, GSTO1, GSTP1, GTF2A2, GTF2F2, GTF2H2, GTF3A, GTPBP1, GTPBP4, GTPBP6, GTSE1, GUCY1B1, GUF1, GXYLT1, H1-2, H1-3, H1-5, H2AC11, H2AC20, H2AX, H2AZ1, H2AZ2, H2BC4, H3-3B,
H4C15, HACD3, HACL2, HADH, HAUS6, HAUS7, HAUS8, HCFC1, HDAC2, HDDC2, HDDC3, HDLBP, HEBP2, HELLS, HEPHL1, HERC5, HES6, HGH1, HIBADH, HIGD1A, HIKESHI, HILPDA, HINT1, HIRIP3, HJURP,
HMBS, HMGA1, HMGB1, HMGB2, HMGB3, HMGCS1, HMGN2, HMGXB4, HMMR, HMX2, HNRNPA0, HNRNPA2B1, HNRNPA3, HNRNPAB, HNRNPC, HNRNPD, HNRNPDL, HNRNPF, HNRNPK, HNRNPLL, HNRNPM, HNRNPR, HNRNPU, HNRNPUL1, HOPX,
HPRT1, HSBP1, HSD17B10, HSP90AA1, HSP90B1, HSPA14, HSPA5, HSPA9, HSPD1, HSPE1, HSPH1, HTD2, HTR2B, HUS1, HYOU1, IARS1, ICMT, IDH2, IER3IP1, IFI16, IFI44, IGLL1, IGSF3, IKZF1, IKZF2,
IL11, IL7R, ILF2, ILF3, IMMT, IMP4, INCENP, ING3, INIP, INTS14, INTS5, IPO4, IPO5, IPO7, IPO9, IQCK, IQGAP1, IRF1, IRX3, IRX5, ISYNA1, ITFG2, ITGA4, ITGB1, ITGB3BP,
ITPRIP, ITPRIPL1, IVNS1ABP, IWS1, JCHAIN, JMJD4, JPT1, JPT2, KANSL1, KARS1, KBTBD6, KCNG1, KCNK12, KDELR2, KHDRBS1, KHSRP, KIAA0930, KIAA1328, KIF11, KIF14, KIF15, KIF18A, KIF1C, KIF20A, KIF20B,
KIF22, KIF23, KIF2A, KIF2C, KIF4A, KIF5B, KLHL8, KLHL9, KMT5A, KNL1, KNOP1, KNSTRN, KNTC1, KPNA2, KPNA3, KPNB1, LAMP1, LAPTM4B, LARP1, LCORL, LDB2, LDHA, LDHD, LDLR, LEPROTL1,
LGALS3BP, LHX4, LIMK2, LIMS1, LIN9, LITAF, LMAN1, LMNB1, LMO4, LRIF1, LRIG1, LRP8, LRRC58, LRRC59, LRRC8B, LRRCC1, LRTOMT, LSM3, LSM4, LSM5, LTB4R2, LXN, LY6E, LYAR, LYPD5,
LYRM4, MACROH2A1, MAD2L1, MAD2L2, MAGOHB, MALSU1, MAMSTR, MANEA, MANEAL, MANF, MAP1B, MAP3K20, MAP3K7, MAPDA, MAPKAP1, MAPRE2, MARCKS, MARS1, MAT2B, MATR3, MAX, MBD4, MBNL1, MBNL3, MBOAT2,
MBOAT7, MCM10, MCM3, MCM4, MCM5, MCM6, MCM7, MCM8, MCMBP, MCTP1, MCTS1, MCUR1, MDFIC, MDH2, MEA1, MECR, MED12L, MED22, MED31, MEIS2, MELK, METTL1, METTL9, MFHAS1, MGME1,
MID1IP1, MIEN1, MIF4GD, MIS18A, MIS18BP1, MIX23, MKI67, MLEC, MLLT11, MLPH, MND1, MNS1, MOB3A, MORF4L1, MOV10, MPHOSPH6, MPL, MPP3, MPV17L2, MROH6, MRPL1, MRPL11, MRPL13, MRPL14, MRPL15,
MRPL17, MRPL20, MRPL21, MRPL3, MRPL30, MRPL35, MRPL37, MRPL40, MRPL41, MRPL47, MRPL48, MRPL51, MRPL52, MRPL57, MRPS10, MRPS16, MRPS18B, MRPS18C, MRPS21, MRPS27, MRPS33, MRPS34, MRPS35, MRPS6, MRTO4,
MSANTD3, MSH3, MSH6, MSRA, MTBP, MTCH2, MTCL2, MTDH, MTFP1, MTFR2, MTHFD1, MTHFD1L, MTHFD2, MTNR1B, MTPN, MTRFR, MUSK, MUTYH, MXD3, MYBL2, MYO19, MYT1, MZT1, NAA10, NAA15,
NAA38, NAA50, NAALAD2, NAGA, NASP, NAXE, NCAPD2, NCAPD3, NCAPG, NCAPG2, NCAPH, NCAPH2, NDC1, NDC80, NDUFA11, NDUFA13, NDUFA2, NDUFA3, NDUFA6, NDUFA7, NDUFA9, NDUFAF3, NDUFAF8, NDUFB2, NDUFB7,
NDUFB9, NDUFC2, NDUFS6, NECAB3, NECTIN1, NEDD1, NEIL3, NEK2, NEK6, NELFB, NELFE, NEMP1, NENF, NETO2, NF2, NFE2L2, NFIB, NHSL1, NIFK, NIPSNAP2, NLRP2B, NME1, NME4, NMI, NMRAL1,
NOL11, NOL7, NOLC1, NOMO3, NONO, NOP10, NOP56, NOP58, NOSTRIN, NPM3, NPR2, NQO1, NREP, NRL, NRM, NRP2, NSD2, NSFL1C, NUCB2, NUCKS1, NUDC, NUDCD1, NUDT1, NUDT15, NUDT5,
NUDT8, NUF2, NUFIP1, NUP107, NUP35, NUP43, NUP50, NUP58, NUP62, NUP85, NUP88, NUP93, NUSAP1, NUTF2, NXT1, OAF, OGFOD1, OGN, OLA1, OR2AG2, ORMDL2, OXCT1, OXR1, P2RY13, P3R3URF-PIK3R3,
P4HB, PA2G4, PABPC4, PACSIN3, PAFAH1B2, PAFAH1B3, PAICS, PAIP1, PAPOLA, PAQR4, PARK7, PARPBP, PBK, PBRM1, PCCB, PCDHB11, PCK2, PCLAF, PCMT1, PCNA, PDAP1, PDCD10, PDIA3, PDIA4, PDIA6,
PDLIM1, PDPK1, PDRG1, PDS5A, PDSS1, PDXK, PELP1, PET100, PET117, PFDN1, PGAM4, PGCKA1, PGK1, PGP, PGRMC2, PHC2, PHF19, PHGDH, PHPT1, PHRF1, PHYKPL, PI4K2B, PIDD1, PIGA, PIGL,
PIK3R3, PIMREG, PINX1, PKIA, PKP4, PLGLB2, PLIN4, PLK1, PLK4, PMAIP1, PMS1, PNO1, POC1A, POGK, POLA1, POLA2, POLD2, POLD3, POLDIP2, POLE, POLE3, POLE4, POLK, POLR1A, POLR1E,
POLR1F, POLR2E, POLR2F, POLR2I, POLR2J, POLR2J2, POLR2K, POLR2L, POLR3G, POLR3K, POMP, POMT2, PPHLN1, PPIA, PPID, PPIF, PPIH, PPM1G, PPP1CB, PPP1R13B, PPP1R14B, PPP1R7, PPP1R8, PPP2CA, PPP2R1B,
PPP2R2A, PPP2R3C, PPP2R5D, PPP2R5E, PPP5C, PPP6C, PPP6R1, PRC1, PRDX1, PRDX4, PRELID1, PRIM1, PRKDC, PRMT1, PRMT3, PROKR2, PRPF19, PRPF4, PRR11, PRSS27, PRXL2A, PSAT1, PSIP1, PSMA4, PSMA7,
PSMB2, PSMB3, PSMB5, PSMB6, PSMB9, PSMC1, PSMC2, PSMC3, PSMC3IP, PSMC4, PSMC5, PSMC6, PSMD1, PSMD11, PSMD12, PSMD14, PSMD2, PSMD3, PSMD8, PSME1, PSME2, PSME3, PSMF1, PSMG1, PSRC1,
PTBP1, PTCD1, PTDSS1, PTGES3, PTMA, PTP4A1, PTP4A2, PTPMT1, PTPRC, PTTG1, PUF60, PURA, PUS7, PXMP2, PYCR1, PYCR3, QKI, QSER1, QTRT2, RAB2A, RAB33B, RAB43, RAB5IF, RAB8A, RABL6,
RACGAP1, RAD18, RAD21, RAD23B, RAD51, RAD51AP1, RAD51C, RAD54B, RAD9A, RAI1, RAI14, RALGPS1, RAN, RANBP1, RANGAP1, RASA4, RASGRP1, RBBP4, RBBP7, RBBP8, RBFOX2, RBL1, RBM10, RBM14-RBM4, RBM15,
RBM15B, RBM17, RBM3, RBM8A, RBMX, RBMX2, RBPMS2, RBX1, RCC1, RCCD1, RECQL4, RELL1, REPS1, RFC2, RFC3, RFC5, RFLNB, RFWD3, RFX2, RHEB, RHNO1, RHOA, RIBC2, RIOK1, RITA1,
RMI1, RMI2, RMND5A, RMND5B, RNASE1, RNASE7, RNASEH1, RNASEH2A, RNASEH2C, RND3, RNF126, RNF135, RNF145, RNF187, RNF2, RNF208, RNPS1, ROMO1, RORA, RPA3, RPF2, RPL41, RPN1, RPP30, RPS16,
RPS27L, RPS6KL1, RPSA, RRAD, RRM1, RRM2, RRP1B, RRP36, RRP7A, RRP9, RTN3, RTRAF, RUMY1, RUMY4, RUVBL1, SAAL1, SAC3D1, SACK1D, SAE1, SAMD11, SAP130, SAP18, SAP30, SAPCD2, SARS1,
SASS6, SATB1, SCAF1, SCAMP2, SCD, SCOC, SEC14L3, SEC23IP, SEC24D, SELENOK, SEMA4C, SENP1, SEPHS1, SEPTIN11, SEPTIN6, SEPTIN7, SERBP1, SERF1A, SERF2, SERP1, SERPINE2, SESN2, SET, SF3A3, SF3B2,
SF3B3, SFXN2, SGK1, SGO1, SGO2, SGPP1, SH3BGRL3, SH3PXD2B, SHC4, SHCBP1, SHMT2, SIGMAR1, SIN3A, SIVA1, SKA1, SKA2, SKA3, SLA2, SLBP, SLC12A2, SLC16A1, SLC19A1, SLC1A4, SLC1A5, SLC20A1,
SLC25A1, SLC25A10, SLC25A11, SLC25A15, SLC25A3, SLC25A6, SLC29A1, SLC35F2, SLC36A1, SLC36A4, SLC37A4, SLC39A3, SLC7A1, SLC7A6, SLC8A1, SLF1, SLIRP, SLX9, SMAD9, SMAP1, SMARCA4, SMARCA5, SMARCB1, SMARCD1, SMC1A,
SMC3, SMC4, SMC6, SMCO4, SMIM44, SMU1, SNRNP25, SNRPA, SNRPB, SNRPB2, SNRPC, SNRPD2, SNRPD3, SNRPE, SNRPG, SNTB1, SNU13, SNX5, SNX8, SOAT2, SOD1, SORD, SOX12, SOX4, SPAG5,
SPC24, SPC25, SPCS1, SPCS2, SPCS3, SPDL1, SPIB, SPNS1, SPPL2A, SPTSSA, SPTY2D1, SQLE, SREBF1, SRMS, SRP14, SRP72, SRP9, SRPRB, SRRM1, SRRM5, SRRT, SRSF3, SRSF7, SSB, SSR3,
SSR4, SSRP1, SSX2IP, STARD7, STAU1, STC2, STEAP3, STIL, STIM2, STK16, STK39, STMN1, STOML2, STT3A, STUB1, SUB1, SUMO2, SUPT16H, SURF2, SURF4, SURF6, SUV39H2, SUZ12, SVIP, SYCP1,
SYNC, SYNCRIP, SZRD1, TACO1, TACR1, TADA1, TAF10, TAF1A, TAF1B, TAF6, TAF9, TAGLN2, TARDBP, TARS1, TAS2R30, TBC1D10B, TBCA, TCEA1, TCF19, TCF7L2, TCOF1, TCP1, TDG, TDP1, TEDC1,
TEDC2, TEX30, TFAM, TFRC, TGFBRAP1, THAP11, THAP3, THAP5, THEM6, THOP1, THRAP3, THUMPD3, TIAM1, TICRR, TIMELESS, TIMM10, TIMM13, TIMM17A, TIMM44, TIMM50, TIMM8A, TIMM8B, TIPIN, TK1, TLN2,
TLNRD1, TLR10, TMA16, TMA7, TMBIM6, TMED9, TMEM106C, TMEM109, TMEM115, TMEM126B, TMEM141, TMEM14B, TMEM14C, TMEM167A, TMEM183A, TMEM200B, TMEM201, TMEM205, TMEM214, TMEM223, TMEM237, TMEM258, TMEM268, TMEM33, TMEM54,
TMEM97, TMOD1, TMPO, TMSB15B, TMX1, TNFAIP8, TNPO1, TOE1, TOMM22, TOMM34, TOMM5, TOP1, TOP2A, TP53RK, TPGS2, TPI1, TPM1, TPM3, TPX2, TRA2B, TRADD, TRAP1, TRAPPC2L, TRAPPC4, TRIM11,
TRIM45, TRIM59, TRIP13, TRIQK, TRMT112, TSEN15, TSLIG3A, TSLIG3B, TSR2, TSR3, TTC16, TTC4, TTF2, TTI1, TTK, TTL, TUBA1A, TUBA1B, TUBA1C, TUBB, TUBB4B, TUBB6, TUFM, TXN2, TXNDC17,
TXNL4A, UBA2, UBA52, UBAC1, UBB, UBE2E1, UBE2G1, UBE2I, UBE2K, UBE2L3, UBE2M, UBE2N, UBE2S, UBE2T, UBE2V2, UBL4A, UBR7, UBTF, UCHL1, UCHL3, UCHL5, UFD1, UGT1A7, UGT3A2, UNC5B,
UQCC2, UQCR11, UQCRFS1, UQCRQ, USP1, USP14, USP37, USP7, UTP11, UTP18, UTP3, UTP4, UXT, VANGL1, VBP1, VCF2, VCP, VDAC1, VDAC2, VDAC3, VEGFB, VKORC1L1, VMA21, VPS25, VPS29,
VPS35, VPS51, VPS72, VRK1, VSIG2, VSTM4, VTA1, WARS1, WBP11, WBP2NL, WDHD1, WDR43, WDR5, WDR53, WDR54, WDR76, WDR77, WEE1, WIZ, WNK2, WNT9B, XRCC2, XRCC5, XRCC6, XXYLT1,
YARS1, YBX1, YEATS4, YIPF2, YTHDF2, YWHAB, YWHAE, YWHAG, YWHAH, YWHAQ, YWHAZ, YY1, ZC3H15, ZC3HC1, ZC4H2, ZCCHC10, ZFP1, ZFP36L1, ZFR, ZGLP1, ZGRF1, ZNF184, ZNF286A, ZNF331, ZNF367,
ZNF395, ZNF423, ZNF445, ZNF492, ZNF503, ZNF519, ZNF592, ZNF593OS, ZNF672, ZNF681, ZNF689, ZNF695, ZNF714, ZNF92, ZWILCH, ZWINT
